# Rpp Cmv Cre Adenovirus GSE161514 1

Organism: Mus musculus
Source: Enrichr library RNAseq Automatic GEO Signatures Mouse
Set type: genes differentially expressed between conditions of a GEO RNA-seq study

Up-regulated or higher (250):
RP23-220F20.2 Pear1 Zfyve9 Ncstn Pip4k2c Commd9 Gadd45gip1 Rnasek Ntrk2 Tyw2 Pip5k1a Tmem203 Gorasp2 Atp6v1a Clec4d Scg5 Mocs3 Etv4 Maea Csmd2 Avl9 Itga7 Frmd3 Nxph1 Chpf2
Trnp1 Prdm1 Rpn2 Grn Fam20a Nap1l5 Adamts4 Zbtb8b Foxo3 Slc38a11 Creb3 Cacnb4 Stk35 Vma12 Sumf1 Map3k11 Mapkapk2 Pgs1 B4galt6 Atp8b2 Fkbp10 Fam91a1 Vegfc Eno2 Tmem200a
Nploc4 Zfp334 Kdelr3 Tcn2 Trp53rkb Rrp7a Nmnat2 Trpc4ap C1qtnf1 Tmem263 Trp53inp1 Gria4 Furin Col4a1 Tent5a Apoe Cln3 Kdm5a Large2 Eeig1 Napb Dnaja2 Sox5 Sde2 Atg16l1
Scml4 Zfyve27 Dpm3 Amdhd2 Vps50 Alkbh5 Sys1 Pnpo Gfi1 Dnttip1 Ciao3 Ttr Spred2 Pde10a Btbd3 Hbs1l Syvn1 Hid1 Arfgap1 Fbxw2 Znhit2 Sdk2 Mtmr2 Clca3b Ttpal
Ankrd54 Erg Dpp6 Zswim1 Ctsl Man2b1 Mrpl48-ps Chga Prrg2 Tbx15 Clu Ackr3 Mrps5 Rad51d Inpp5f Prkar1a Rptor Rabac1 Slc61a1 Xlr3a Ankrd33b Mfhas1 Atp6v1b2 Lmo2 Scand1
Itgb8 Lcmt2 Gstm5 Anapc1 Asb6 Resp18 Gm38393 Nell1 Aph1c Tmem88 Emilin2 Enho Slc6a17 P3h4 Gm21769 Rab11fip5 Tenm3 Kti12 Irs2 Sox1 Tph1 Zwint Cdr2l Il6ra Cnppd1
Slfn10 Fbxl17 Rundc1 Usp38 Tmem248 Twf1 Gpank1 Manbal Cltc Kcnc4 Il1rn Abraxas2 Ndufb7 Mims2 Entrep3 Crbn Gosr2 Lrrc47 Slc35f6 Ippk Mmp14 Mrps18a Nacc1 Lbp Fbxo28
Cutal Ets2 Sqstm1 Ctsa Nid2 Gpatch3 Ube2g2 Dohh Gm12481 Scg2 Tafa5 Grin3a Skil Lrrn2 Tprn Rassf10 Rgp1 Arl5a Hmox1 D8Ertd738e Sez6l2 Nus1 Vps18 Cst3 C2cd4a
Rasgrf2 Dach2 Tmem131 Tnks D630003M21Rik Ptprn Rpl27-ps3 Trpc4 Wasf1 Itfg1 Gpr153 Ufl1 Snhg11 Zfp830 Slc26a9 P3h1 Agt Glmp Lgmn Snrpn Lemd2 Neu1 Zfand2a Lox Bcl10
Slc2a5 Cmpk2 Zswim7 Cntnap5b Crtc2 Med24 Cd300ld5 Arfgef2 Khdrbs2 Slco3a1 Snx11 Gba1 Zswim5 Kcnc1 Get3 Rtf2 Serinc1 Acbd3 Dnajc5 Slc26a10 Cpxm1 Smcr8 Dpm1 Mrps34 Thbs2

Down-regulated or lower (250):
Cap2, Ist1, Smc1a, Kat2b, Ccdc15, Ska2, Ypel1, 1700025G04Rik, Mtfr2, Isoc1, Poli, Prph, Lmnb1, Gm3488, Zmynd11, Cenpc1, Runx1t1, Nusap1, Ctcf, Smchd1, Adat1, Exosc8, Ncapd2, Tmem117, Nmral1,
Rab2b, Plxnc1, Efcab11, Carnmt1, Cog4, Adcy5, Terf2, Hltf, Cacnb3, Cbx1, Gm2237, Zfp532, Jakmip2, Rfwd3, Cnot1, Proser2, Marchf3, Rttn, Ift46, Dpp10, Mphosph8, Fancd2, Dcp2, Hnrnph1, Togaram2,
Chchd3, Fanca, Chst9, Gm3383, RP23-74O12.8, Gm8108, Crybg3, Reep2, Fsaf1, Hr, Nup35, Dnajc2, Myo5b, Hirip3, Spdl1, B3galt1, Robo1, Gm3558, Bbs9, Mbd2, Ptpn2, Katnal2, Sra1, Dzip3, Micu2,
4931414P19Rik, Lamtor3l, Shtn1, Zfp397, Dync1i2, Ccdc34, Gabarapl2, Gcsh, Nt5dc2, Rcor2, Coa6, Cracr2b, Pipox, Prmt7, Pold3, Mrps25, Elavl3, Smc4, Fam89a, Septin10, Aldh1a7, Rtkn2, Tpgs2, Kctd1, Adk,
L1cam, Ezh2, Fam81a, Map3k1, Mlkl, Me2, Acat1, Hsbp1, Yeats2, S100a16, Cftr, Sec14l4, Serf1, Gm3194, Pbrm1, Cfap20, Ptprg, Rpl13, Cmc2, H2ax, Mccc2, Rdx, Frmd4a, Dhx29, 5830417I10Rik,
Celf4, Cep15, Lars1, Slc9a5, Rnf157, Setd6, Uchl3, Hnrnpa2b1, Ark2c, Olfm2, Ss18, Mns1, Aktip, Sms, Top2a, Spg7, Aqp4, Ddx59, Nbn, Gm10297, Etfa, Ccno, Paip2, Hnrnpu, Pik3r1,
Mbnl3, Wdr55, Iglon5, Gtf2e2, Gid4, Txnl1, Arpp21, Rad54l, Pola1, Ctnna1, Ciao2b, Ckap5, Gins3, Pld5, Dlk2, Plxna3, Trim29, Kif20a, Cyb5b, Spef1, Zfpm2, Acsl5, Nde1, Mki67, Kif14,
AW554918, Tubb6, Ccnb2, Cfap20dc, Hnrnph3, Pced1b, Nup133, Cul1, Epb41l2, Ercc6l2, Msh2, Sarnp, Recql, Psmd7, 4930503L19Rik, Gm13237, Cfdp1, Eci1, Diaph1, Klhdc4, Rad54b, Nutf2-ps1, Tcof1, Hmgn1, Prc1,
Itsn1, Foxp1, Dym, Klhl5, Ccdc90b, Cep192, Rcbtb2, Sim2, Ndst3, Rala, Kntc1, Dync1li2, Cdc23, Rpgrip1l, Hdhd2, Stc2, Apobec3, Appl1, Tsnax, Ccnh, Dhodh, Rexo4, Anln, Pcca, Gm2974,
Meis2, Rfx2, Nutf2, Nuf2, Ktn1, Fbxo38, Hdac2, Cep83, Top2b, Efcab12, Ccdc112, Psmg2, Akt3, Hmx2, Gnpat, Net1, Cenpn, Thyn1, Nudt21, Usp28, Lcmt1, Mre11a, Rexo2, Ccdc66, Hars2

Study: GSE161514
